Organism: Homo sapiens
Source: Enrichr library Diabetes Perturbations GEO 2022
Set type: genes differentially expressed in disease samples or models against controls
Resource: https://appyters.maayanlab.cloud/#/Gene_Expression_T2D_Signatures

Up-regulated or higher (158):
ALDH1L2, SLC25A25, B3GNT4, TRIM6, TAT, KCNA1, FOLR1, LRTM1, TOMT, YJEFN3, CCDC142, PCDHGA4, UGT2A2, GNMT, ATP6V0D2, SDSL, RTL1, SULF2, GOT1, SDS, DMBT1, IL4I1, CLRN1, OPCML, TNFRSF13C,
SLC7A2, GINS2, PGPEP1L, LEF1, IGSF3, SAA2, SLC4A10, PBK, CDHR2, CNGB1, HOXC9, XRRA1, GLDN, SLC25A31, NR4A1, ATP4A, FXYD7, SLC16A5, CDC42EP5, TMEM255A, CRYGS, DCST2, APBA2, P2RY4, PAX9,
FOXRED2, S100A7A, SEZ6L2, MELK, CYP17A1, GGT7, LZTS1, SAA1, PRKG2, TRIM43B, CTH, NRIP3, PPP1R3G, NNMT, NKAIN1, MSMP, PRRT2, TYRO3, FOXG1, CFTR, USP43, LCN2, HOXB9, LHPP, BMP3,
PI16, PDPN, CACNG4, IL1RN, NYX, HAPLN1, VPREB3, NPY1R, CD200R1, ORM2, FAM184B, TUBG2, CFAP100, EFCAB12, ZIC1, ZWILCH, PCDH11X, DIAPH3, CD5, VWA3B, GNPDA1, MMD2, FUT4, ADGRB3, CENPP,
KPNA7, TUBA8, DNTT, CACNB2, CALCR, CTCFL, NDNF, CNIH2, CENPH, ATP8B4, SLC4A5, FIGNL1, TMPRSS9, SVOPL, DNASE1L1, ZAP70, TMEM171, SLC39A5, IRX3, ANKRD35, MFSD2A, GPR160, CHIC1, PRPH, ADAMTS17,
OAT, NEBL, SPAG8, GNAT1, SOBP, SLC13A2, CLIC6, HMCN2, ACMSD, TSKS, TECTB, PDE4B, RSPO1, HOXB1, TMEM266, SIX6, NIPAL1, TMEM151A, KLRD1, SPATA33, COL22A1, NKX2-6, GRID1, ST8SIA6, GLS2,
GIMD1, GEMIN4, TAGAP, YY2, ADGRF2P, ASS1, PET117, SACK1F

Gene list: GSE122348 REGN1193 ChowDiet Mm Liver
Study: GSE122348
